CDK1 knockdown 96h A375
Homo sapiens, Enrichr library L1000 Kinase and GPCR Perturbations

Set type: genes differentially expressed after knockdown, knockout, mutation or overexpression of the named gene
Resource: https://clue.io/

Up-regulated or higher (300):
PCDH11X, H4C1, GPR32, CRYBA4, GYPA, SLC15A1, AKAP4, ANKRD53, LARGE1, ATP2B3, CSF2RA, FETUB, CYTH2, TAOK2, RPGRIP1, OR3A1, GUCA1B, AP4E1, EXOC6B, ADCY1, ZFY, PRX, NR6A1, ZNF778, RBMXL2,
INE1, GFPT1, CSNK1G1, RNF6, HTR6, KLK14, SAA3P, TEX12, BICDL1, PROP1, ADGRB1, GDNF, KIAA0087, ANGPT4, NEU2, KLHL1, CADM3, COL11A1, SMARCA4, FLJ20712, PRDM9, TBX2, C16orf95, LOC100294145, IRGC,
ZXDB, LOC100507164, SNAI1, RPP38, BRD8, NOS1, RPS3A, RPL9, DHDDS, WNT8B, CFAP410, MGAT5, ACOT11, SIGLEC8, MFN2, ZNF222, PHLDB1, ZNF667, MYCNOS, ACRV1, GSTT4, HARS2, BECN1, GPX5, BRF1,
RPS4X, CRTAC1, RNF17, CEP250, PFN1, AVPR2, LOC257152, GPLD1, EDA, MIER2, H2BC3, CRX, KIF26B, RPS13, SP3P, BORCS8, SNTG2, SOX5, FBXO42, BFSP2, BOK, LOC100130354, MEAK7, MGAT3, FRMPD4,
OR7E87P, NEUROD2, TDRD1, COLEC10, TRIO, GRTP1, MED25, COL19A1, CHIA, MED14, RPL19, ZKSCAN5, BUD31, COQ8A, MAU2, SSTR4, TEX13A, LGALS13, TFDP1, IP6K1, CRYBG2, WSCD2, CENPE, LIN7B, ZFYVE9,
HCN4, GOLGA8G, LOC220077, LIMK1, OR7A17, DYM, DDX49, ADORA1, NEUROG3, RFC1, GRIP1, NRL, BTRC, CAPN11, SMG7-AS1, FAM224A, LZTS1, AGGF1, GRM5, ADRA1A, PTK2B, LFNG, GUCY2F, ZNF355P, MTMR8,
LCMT2, NACAD, FER1L4, ASPHD1, CEND1, PRLR, RAB40A, NOX3, RPS6KA6, SLITRK2, INSL6, RPS19, OR12D3, OPRD1, RARS2, NR3C1, PDE10A, PRR34, LOC100130741, GPC1, RLBP1, GNAO1, CTNNA1, APC2, PAPOLB,
LRAT, FNDC8, SPATA6L, CATSPERG, PDE7B, HOXA6, ACR, KCNH4, KLF8, ARHGEF12, CNTN6, BMP15, TMEM151B, PCDHGA11, IFNW1, EFNB3, NAALAD2, TRIM10, ADAM30, MTRF1L, RAVER2, GRK4, NRDE2, ZFHX2, PTPN1,
GAPDHS, NOS2, RPL7A, PKDREJ, SHANK1, NISCH, ARFIP2, OR3A3, CACNA1G, LINC00652, TP53BP1, CA7, GAB1, TMCC2, EXTL1, MAML3, PCDHA2, DGCR2, GAS8-AS1, USP49, COPB2, PCDHB11, XIAP, RPLP1, HSPA4,
MLLT10, PKNOX1, CDH9, IRGQ, RFXAP, NIPAL3, NR2E3, H2AP, CCT8L2, MTNR1A, SYF2, CCDC33, LMTK2, HTR7P1, GALR1, LRRC3, ZP2, ZNF460, TACR1, DENND2D, MECP2, ZNF484, MAGEB3, TONSL, PURG,
MOGAT2, RPL7, CASZ1, AVPR1A, CACNA2D1, FGF23, HTR4, MTUS2, LIG4, PCDHGA9, ASIC2, SLC9A2, ANP32CP, PRR15L, BTC, LCOR, SLC22A17, CARD14, RPS10, ADRA1D, LHX5, ARHGAP1, TCL6, DDX25, SOX1,
TP73, NDST1, PRAMEF12, KANK1, DYRK1B, TBC1D29P, ELMO2, PRPS1L1, WRNIP1, CHRNA6, ADAM18, ZNF225, TNXB, HNF4A, OR2J2, ALX3, TSSK1B, NPY4R, KCNQ4, CNOT4, PFKL, TBC1D22B, CLCN6, PLOD3, SSBP2

Down-regulated or lower (300):
ABCD1, ABCD2, ACBD4, ADAMTS20, ADAMTSL4, ADCY10, ADGRE3, ADGRG1, ADPRM, AGO4, AIRE, ANGEL2, AP5S1, APOM, ARFRP1, ARHGAP26, ARPIN, ATP1B1, ATP9B, ATXN8OS, BAIAP2L2, BCL2L10, BLVRA, BMP8B, BRD7P3,
BTBD7, C3orf36, C5AR2, CABP5, CACNA1I, CAMK1G, CAPN10, CARD10, CASC3, CCDC57, CCDC85C, CCR4, CD28, CD5, CD6, CDC20, CDC25B, CDK1, CDK19, CEACAM3, CEACAM4, CEP104, CETN1, CFAP70, CHMP6,
CIITA, CLCNKB, CLUHP3, CMKLR1, CNGB3, CNTNAP2, COA1, CORO7, COX10, CPLX2, CREBZF, CTNNA3, CYP2F1, DCTD, DENND1C, DHRS7, DHX29, DIAPH2-AS1, DNAH3, DOCK9, DPY19L1P1, DTNB, DUSP12, EED, EEF1D,
EIF4EBP1, ENOX2, EPM2A, ERAP1, ERCC8, EXOG, FASLG, FBXO21, FDPS, FLT3LG, FMO6P, FOXD3, FOXE1, FOXE3, FOXI1, FOXN1, FSTL4, GFOD3P, GIT2, GLB1L, GNAT3, GP6, GPR137, GPR31, GPR45,
GRAP2, GRIN2C, GTPBP8, GVINP1, HAT1, HEATR1, HECW1, HEMK1, HGH1, HNRNPDL, HOXC13, HOXC5, HPF1, HR44, ICE2, IDUA, IER3, IFNA5, IFT25, IGHMBP2, IKZF4, IL4, IL5RA, INO80B, INTS15,
IQCB1, IRAK4, ITGB1, KIF24, KIR2DL1, KIR3DX1, KLHL27, KRT35, KRTAP2-4, LDHB, LGALS13, LIMD2, LIME1, LOC100128640, LOC100287387, LOC100287590, LOC100507619, LOC389906, LOC51145, LOC647070, LOC730227, LOC92249, LRCH4, LRRC23, LRRC41,
LYRM9, MAG, MAGEC3, MAGOH2P, MC3R, MC5R, MCPH1, MID2, MOS, MR1, MROH9, MRPL3, MRPS34, MRPS35, MTNR1B, MYH15, MZF1, NACA, NAGLU, NCKIPSD, NEUROD4, NFRKB, NHLH1, NIN, NIPSNAP1,
NMT2, NR2F6, NRG2, NUBP2, NUCKS1, NUDT13, OPRK1, OPRM1, OR2J3, OR52A1, OR7A10, OR7A5, OXA1L, PARP1, PARP2, PBRM1, PCCB, PCM1, PCNA, PIGF, PIGO, PKMYT1, PMF1, PPCDC, PPCS,
PPIEL, PPP2R3C, PPP2R5A, PRKAA2, PRKAG2, PRKN, PRKX, PRORP, PSMB2, PTBP1, PUF60, PYGL, QTRT2, RASSF9, RB1, RBBP9, RBM19, REST, RFC2, RIN3, RNASEH2B, RNF126P1, RPL13A, RPL30, RPLP0,
RPS12, RPS15A, RPS2P45, RPS3, RTEL1, RUNX2, RXFP3, S100A6, SCAND2P, SDHB, SENP6, SF1, SHARPIN, SIGLEC5, SLC12A3, SLC25A30, SLC35F2, SLC68A1, SLC6A5, SLCO1A2, SMARCC1, SMARCD1, SMYD5, SNRPD1, SNRPE,
SNTB2, SP140, SPDEF, SPINT3, SSTR1, ST7L, SZT2, TAAR3P, TAFAZZIN, TAS2R13, TAS2R14, TBCA, TCP10L3, TERF2IP, TESPA1, TEX41, THAP11, TIMELESS, TK2, TM2D1, TMCO1, TP63, TPMT, TRADD, TRAV8-3,
TRD, TRGV5, TRPA1, TTC21B, TTC31, TTPA, TUBA8, TWF2, U2SURP, UBASH3A, UMPS, USP19, USP20, USP53, VENTXP1, VPS28, WNT2, YY1, ZFX, ZIC4, ZNF154, ZNF235, ZNF287, ZNF318, ZNF821
